# amyotrophic lateral sclerosis DOID-332 mouse GSE3343 sample 685

Organism: Mus musculus
Source: Enrichr library Disease Perturbations from GEO
Set type: genes differentially expressed in disease samples or models against controls
Resource: http://www.ncbi.nlm.nih.gov/geo/

Up-regulated or higher (138):
Actb, Actg1, Ago2, Aldoc, Ank3, Ap2b1, Apoe, Atp5f1b, Atp5mc1, Atp5mc3, BC094435, Ca2, Calm2, Cartpt, Chchd10, Chchd2, Chchd2l2, Chgb, Copg2, Copg2os2, Cox5b, Cox6a1, Cpe, Cplx1, Cplx2,
Cygb, Ddc, Dynll2, Eef1a1, Eif4a2, Endod1, Evi5, Fkbp8, Fth1, Rufy3, Gapdh, Gh, Gm10335, Gm16374, GM19558, Gm4076, Gm5805, Gnas, Gpi1, Gpm6b, Gprasp1, Gsk3b, Hax1, Hba-a2, Hbb-b1,
Hsp90aa1, Impact, Ints6, Itm2b, Kcna1, Kcnc1, Malat1, Map1b, Max, Mboat2, Mdh1, Meg3, Mobp, Morf4l1-ps1, Mrfap1, Mt1, Mycbp2, Nap1l5, Nckap1, Ndn, Ndrg4, Cnp, Peg3, Plp1, Plppr4,
Pomc, Ppia, Mbp, Psma4, Ptma, Purb, Rasal2, Rgs17, Rian, Rpl11, Rpl17-ps10, Rpl23, Rpl3, Rpl31-ps17, Rpl35a, Rpl37a, Rpl38, Rpl4, Rpl41, Rpl8, Rpl9, Rps14, Rps17, Rps23, Rps26,
Rps27a, Rps28, Rps29, Rps3a1, Rps4x, Rps5, Rps6-ps4, Scg2, Scg5, Scn1a, Selenop, Selenow, Sgk1, Slc25a3, Slc25a4, Slc38a1, Slc6a4, Snap25, Snrpn, Sparcl1, Srp19, Srsf5, Stk25, Tcf25, Tmem184c,
Tmsb4x, Tpt1, Tspyl4, Tuba1a, Tuba1b, Ubb-ps, Uba52, Uqcrb, Uqcrfs1, Vdac2, Xkr6, Zcchc18, Zwint

Down-regulated or lower (462):
2900097C17RIK, Aamp, Aatk, Abhd12, Ablim1, Aco2, Adar, Aftph, Ahcyl1, Ahi1, Aldh1a1, Amd1, Amfr, Anapc11, Ank, Anxa5, Ap2a1, Ap3s1, Apbb1, Hap1, Aplp2, Arhgdia, Arhgdig, Arl1, Arl3,
Arl8a, Arl8b, Arpc4, Arxes2, Atp1a2, Atp1a3, Atp1b2, Atp1b3, Atp2b2, Atp5f1d, Atp5mj, Atp5pb, Atp6ap1, Atp6v0a1, Atp6v0b, Atp6v0d1, Atp6v0e2, Atp6v1c1, Atxn7l3, B230219D22Rik, B2m, B4galt6, BC031181, Bex1, Bex2,
Bnip3, Bsg, C78339, Hpca, Cadm4, Calb1, Calb2, Calr, Camk2b, Camk2g, Capza2, Cat, Cbln1, Cbx4, Cbx6, Cct6a, Cd47, Cd81, Cdc42, Cdk5r1, Celf4, Cend1, Chmp4b, Chmp5, Chn1,
Ckmt1, Clcn4, Clptm1l, Clstn1, Clstn3, Cltc, Copa, Copg1, Cox4i1, Cox8a, Csde1, Csrp1, Cstpp1, Ctbp1, Ctdnep1, Ctsb, Ctsd, Cyfip1, Cyp46a1, Cyrib, Cystm1, Dazap2, Dctn2, Ddb1, Ddx5,
Dennd11, Dennd5a, Dmtn, Dnaja1, Dnajb2, Dnajc27, Dner, Dnm1, Dtx3, Edem3, Eef1e1, Efhd2, Efr3a, Eid1, Elavl3, Emc10, Enc1, Eno2, Enpp2, Enpp5, Epb41l1, Epdr1, Epn1, Eps15, Ero1a,
Fads1, Fads2, Fgf13, Fhl1, Fkbp1a, Flot2, Fndc3a, Fnta, Fundc1, G3bp2, Gaa, Gabarap, Gabbr1, Galnt16, Gap43, Gatd3a, Gatm, Get3, Gfap, Ghitm, Glyr1, Cycs, Gm10221, Gm12191, Gm13363,
Gm19579, Gm2897, Gm3150, Gm3373, Gm6788, Gnai2, Gnb1, Got2, Gpm6a, Gpr162, Gpr37l1, Grik5, Grina, Grk2, Gstm5, Gstp1, H2az1, H3f3a, H3f5, Hdac5, Hibadh, Hid1, Higd2a, Hint1, Hk1,
Hmga1b, Hmox2, Hsp90ab1, Hsp90b1, Hspbp1, Hspe1, Igfbp5, Igsf8, Ipo7, Itfg1, Itm2a, Itm2c, Jund, Kcnab2, Kctd17, Kif1a, Kif5a, Kifc2, Klc2, Klhdc2, Klhl26, Lamp1, Lap3, Ldha, Ldhb,
Leng8, Lrrc58, Ly6h, Lynx1, M6pr, Magee1, Map1lc3a, Map2, Map2k4, Map4, Map7d1, Mapk3, Mapk8ip1, Mapre3, Mboat7, Mid1ip1, Mlf2, Morf4l2, Mpc1, Mrpl27, Mrpl58, Mrps12, Msmo1, Mt3, Psap, Mtch1,
Mtmr4, Myadm, Mypop, Nacc2, Napg, Ncdn, Ncoa4-ps, Ndfip1, Ndrg2, Ndrg3, Ndufa11, Ndufa13, Ndufa3, Ndufb5, Ndufb8, Ndufc1, Ndufs3, Necab2, Necap1, Nell2, Nlgn2, Nme2, Nnat, Npdc1, Nptn,
Nptxr, Nrsn1, Nsf, Nsfl1c, Nsg2, Nsmf, Nudcd3, Nudt21, Nudt3, Nutf2, Oaz1, Ociad1, Ogt, Olfm1, Oxr1, Pacs2, Pacsin1, Paip2, Paqr7, Pcbp1, Pcbp3, Pcdhga10, Pcp4, Pcp4l1, Pcsk1n,
Pcsk2, Pdha1, Pdia3, Pdxp, Pea15a, Pfn1, Pgk1, Phyhipl, Picalm, Pitpna, Pak1, Plekhb2, Pllp, Plpp3, Pls3, Pnck, Polr2m, Pom121, Ppp1ca, Ppp3ca, Prdx2, Prdx6, Prepl, Prkaca, Prkcd,
Prkce, Prl, Prnp, Prps1, Prrt1, Cap1, Psmb4, Psmb7, Psmc5, Psmd1, Psmd14, Ptms, Ptov1, Ptprn, Ptprs, Pygb, Qrich1, Rab10, Rab11a, Rab11b, Rab15, Rab3a, Rab5a, Rab6a, Rab6b,
Rab7, Rack1, Rad23b, Ramp1, Ranbp9, Rap1gap, Rap1gds1, Rcn2, Rere, Resp18, Retreg2, Rhoa, Rhob, Rhot1, Rnd2, Rnf13, Rnf14, Rnf208, Rogdi, Rpl10, Rpl13a, Rpl15, Rpl17-ps9, Rpl31-ps12, Rpl34,
Rpl36, Rpl39, Rplp1, Rplp2, Rps15a, Rps8, Rraga, Rtl8c, Rtn1, Samd4b, Scamp5, Scd2, Schip1, Scn1b, Sdf2, Sel1l, Septin5, Septin7, Serinc1, Serpine2, Sez6l, Aig1, Sh3gl2, Sirpa, Slc17a6, Slc22a17,
Slc23a2, Slc24a3, Slc25a11, Slc25a22, Slc25a23, Slc25a46, Slc38a2, Slc6a3, Smim10l1, Smim48, Sncb, Snrnp27, Snx3, Sparc, Specc1, Spock1, Spock2, Spryd7, Add1, Stmn3, Suclg1, Sult4a1, Syn1, Syp, Syt1,
Syt11, Syt13, Syvn1, Tafa5, Tagln3, Thy1, Timp2, Tle5, Tm9sf2, Tmbim6, Tmcc2, Tmem147, Tmem47, Tomm40, Tpi1, Trappc2, Trf, Trim32, Trim35, Tsc22d4, Tspan3, Tspan7, Tspyl1, Ttr, Tubb4a,
Tusc3, U2af2, Uba1, Ube2d3, Ube2e1, Ubl3, Uchl1, Ugt8a, Uqcrc1, Uqcrc2, Uqcrh, Usp11, Usp14, Usp22, Usp8, Vamp2, Vapa, Vbp1, Vps35, Vps41, Vsnl1, Vta1, Wasf1, Wbp2, Wdr1,
Ypel3, Ywhag, Ywhah, Ywhaq, Zbtb18, Zfp385a, Zfp423, Zic1, Zmat2, Zranb2

Study: GSE3343
